arachidonyltrifluoromethane
Homo sapiens, DSigDB

Evidence: expression signature from Connectivity Map microarrays

Up in MCF7 cells (2):
- CYP1B1 (cytochrome P450 family 1 subfamily B member 1)
- GDF15 (growth differentiation factor 15)
